Set: BRD-K88573743_A443654_MCF7_24_h_1.11_um
Species: Homo sapiens
Database: Harmonizome dataset LINCS L1000 CMAP Signatures of Differentially Expressed Genes for Small Molecules
Set type: small molecule perturbation
Association: gene-small molecule associations by differential expression of gene following small molecule perturbation
Measurement: gene expression by L1000 assay

Increased expression (96):
EYA1 PELI2 GATA3 CCND2 EGR1 SFRP1 DNAJC6 SERPINB2 IGFBP7 CCN1 MAFB MXRA7 ANKRD10 SSR4 TSPAN7 AKR1B1 TIMM22 ZMAT3 SMAD7 IGFBP3 RTN1 METRN WT1 BEX1 PRAME
PCK1 P2RX5 JMJD6 RNF128 SERPINF1 SLC1A3 LDHB RPL36 KCTD12 HBE1 CD44 PHLPP1 FOSL1 CHERP ZNF91 GDF15 IER5 QPCT MT1E SMAD3 H2BC5 DUSP10 AREG PAM TGFBI
PSMB8 CXCL8 KHDC4 RPL28 FOSB PTGER4 1060P11.3 LST1 MINDY1 SATB2 AKAP8 PTCH1 IFITM1 CST3 MTMR11 CA11 CDKN1B LDOC1 ZBTB10 TMOD1 SPRY2 H1-2 H2BC7 IDS JMJD1C
TMT1A PER2 LGALS1 PSMB9 SAT1 ATF3 WLS APOE GRIA2 VCAN FEZ1 APBA2 CS SAMD4A SCG5 CASP1 ALDH1A3 GPX3 PCBP2 CCNB1IP1 ATP6V0E2

Decreased expression (49):
IGFBP4, AEBP1, MSH2, PKP1, LTF, XBP1, S100P, ARMCX2, ATP1B1, CDC25A, ZWILCH, ZDHHC6, SDC1, TSPAN8, COL3A1, NAT1, TMPO, YME1L1, ODC1, GTF2A2, MB, ELAVL1, HAPLN1, KDELR3, HMGCS1,
IMPA2, POLE2, CCNA2, CD24, LUM, SRSF7, SEMA3C, PCNA, ELF5, CBX1, TUBB4B, TFRC, BRCA1, JCHAIN, MSMB, USP7, CREB1, HSPA8, POP4, TRAK2, TXNDC9, HPGD, MUC5B, CLIC3
